Gene list: Genes Changed In Haloperidol Treated STHdhQ111 Vs Control GSE129143
Species: Homo sapiens
Database: Enrichr library HDSigDB Human 2021
Study: GSE129143
Set type: gene signatures collected for Huntington's disease research
Resource: https://www.hdinhd.org/

Genes (26):
ACTA2, ADAMTSL3, ARFGEF3, BMPER, CAP2, CASQ1, CELSR2, CRABP1, DMRTA2, FNDC1, FRAS1, HOOK1, IGFBP5, INHBB, KLHL29, LRP2, MEGF10, NES, PAX2, PDGFB, PODXL, REEP2, SEMA5B, SLC13A1, TNC,
UNC5B
